# Oxaprozin_A-427

Organism: Homo sapiens
Source: Harmonizome dataset Tahoe Therapeutics Tahoe 100M Perturbation Atlas
Set type: drug perturbation
Association: gene-drug perturbation associations by differential expression of gene following drug perturbation
Measurement: gene expression by RNA-seq

Oxaprozin perturbation in A-427 cell line (Tahoe Therapeutics)

Increased expression (100):
AREG, GAPDH, SLC2A3, ANXA1, ERRFI1, ZBTB20, GARS1, PGK1, RPLP0, P4HA1, KIF5B, TMEM41B, CPOX, MATR3, NR2F1, ARHGAP12, KLHL24, CAND1, NDUFV2, ROCK1, YWHAZ, LMO7, GCG, PTPRZ1, VMP1,
COPA, YEATS2, EPRS1, ARRDC3, PLEKHA1, BAZ2A, HSPB1, PABPC1, TMEM14B, HSPD1, CAMTA1, BIRC2, DKK1, BRWD3, CEP350, FBL, UBXN2A, TIPARP, LMAN1, TSNAX, PPP4R1, SREBF2, STRN3, CEP70, RNF145,
KIF18B, MIS18BP1, PICALM, FTL, ACTR3, TOP6BL, COPB1, PIK3C2A, LSM14A, PARD6B, CLDN1, TARS1, ILF3, MLLT10, RPL12, RLF, WDR45B, TCERG1, ETNK1, PPP2R2A, VDAC1, JMY, DARS1, EPHA6, INSIG2,
RSF1, GOLT1B, RALGPS2, RBM3, NPHP3, THOC2, REL, EGLN1, MON2, UBE3A, PPDPF, DSPP, TULP3, TRA2A, INTS10, RALGAPA1, ANKRD26, CXADR, MRPS5, RBM25, MIB1, LDHA, HADHA, KDM3A, SKIC3

Decreased expression (100):
- NLGN1 (neuroligin 1)
- PDE4D (phosphodiesterase 4D)
- SEMA3A (semaphorin 3A)
- PCDH7 (protocadherin 7)
- HMGA2 (high mobility group AT-hook 2)
- TMSB10 (thymosin beta 10)
- SMURF2 (SMAD specific E3 ubiquitin protein ligase 2)
- YAP1 (Yes1 associated transcriptional regulator)
- CELF2 (CUGBP Elav-like family member 2)
- HSP90AA1 (heat shock protein 90 alpha family class A member 1)
- DST (dystonin)
- RAB7A (RAB7A, member RAS oncogene family)
- CMIP (c-Maf inducing protein)
- ERC1 (ELKS/RAB6-interacting/CAST family member 1)
- MMP12 (matrix metallopeptidase 12)
- DCBLD2 (discoidin, CUB and LCCL domain containing 2)
- AHNAK (AHNAK nucleoprotein)
- LRRTM4 (leucine rich repeat transmembrane neuronal 4)
- VIM (vimentin)
- SEMA3C (semaphorin 3C)
- ROBO2 (roundabout guidance receptor 2)
- HSP90AB1 (heat shock protein 90 alpha family class B member 1)
- ACTG1 (actin gamma 1)
- TEAD1 (TEA domain transcription factor 1)
- IMMP2L (inner mitochondrial membrane peptidase subunit 2)
- HSP90B1 (heat shock protein 90 beta family member 1)
- ADGRG6 (adhesion G protein-coupled receptor G6)
- EHBP1 (EH domain binding protein 1)
- RPS27A (ribosomal protein S27a)
- ZSWIM6 (zinc finger SWIM-type containing 6)
- DLC1 (DLC1 Rho GTPase activating protein)
- UBC (ubiquitin C)
- RPL23 (ribosomal protein L23)
- SFPQ (splicing factor proline and glutamine rich)
- ASPH (aspartate beta-hydroxylase)
- DDX5 (DEAD-box helicase 5)
- PDGFC (platelet derived growth factor C)
- MARCHF4 (membrane associated ring-CH-type finger 4)
- ERBB4 (erb-b2 receptor tyrosine kinase 4)
- MYPN (myopalladin)
- CDK6 (cyclin dependent kinase 6)
- RIMS2 (regulating synaptic membrane exocytosis 2)
- RERE (arginine-glutamic acid dipeptide repeats)
- HNRNPH1 (heterogeneous nuclear ribonucleoprotein H1)
- EEF2 (eukaryotic translation elongation factor 2)
- SRGAP1 (SLIT-ROBO Rho GTPase activating protein 1)
- PPP6R3 (protein phosphatase 6 regulatory subunit 3)
- ZNF804A (zinc finger protein 804A)
- NFAT5 (nuclear factor of activated T cells 5)
- SCD (stearoyl-CoA desaturase)
- MSRB3 (methionine sulfoxide reductase B3)
- DPYD (dihydropyrimidine dehydrogenase)
- ZFAND3 (zinc finger AN1-type containing 3)
- COMMD10 (COMM domain containing 10)
- DOCK1 (dedicator of cytokinesis 1)
- INTS6 (integrator complex subunit 6)
- NHSL1 (NHS like 1)
- PCBP2 (poly(rC) binding protein 2)
- CEP112 (centrosomal protein 112)
- PRRC2C (proline rich coiled-coil 2C)
- NPM1 (nucleophosmin 1)
- LRPPRC (leucine rich pentatricopeptide repeat containing)
- HIVEP2 (HIVEP zinc finger 2)
- JMJD1C (jumonji domain containing 1C)
- ADIPOR2 (adiponectin receptor 2)
- SERPINB2 (serpin family B member 2)
- FUS (FUS DNA/RNA binding protein)
- BIRC3 (baculoviral IAP repeat containing 3)
- HDAC9 (histone deacetylase 9)
- CALR (calreticulin)
- PITPNC1 (phosphatidylinositol transfer protein cytoplasmic 1)
- NAP1L1 (nucleosome assembly protein 1 like 1)
- FAF1 (Fas associated factor 1)
- ANKRD11 (ankyrin repeat domain 11)
- DIAPH1 (diaphanous related formin 1)
- DNAH14 (dynein axonemal heavy chain 14)
- RSRC1 (arginine and serine rich coiled-coil 1)
- TBL1XR1 (TBL1X/Y related 1)
- RBM39 (RNA binding motif protein 39)
- TPM3 (tropomyosin 3)
- EDARADD (EDAR associated via death domain)
- SMC4 (structural maintenance of chromosomes 4)
- EIF3A (eukaryotic translation initiation factor 3 subunit A)
- TAS2R14 (taste 2 receptor member 14)
- SLC7A11 (solute carrier family 7 member 11)
- IGF2BP2 (insulin like growth factor 2 mRNA binding protein 2)
- NABP1 (nucleic acid binding protein 1)
- ARID1B (AT-rich interaction domain 1B)
- CANX (calnexin)
- KPNA4 (karyopherin subunit alpha 4)
- L3MBTL4 (L3MBTL histone methyl-lysine binding protein 4)
- HUWE1 (HECT, UBA and WWE domain containing E3 ubiquitin protein ligase 1)
- POLR2A (RNA polymerase II subunit A)
- RASAL2 (RAS protein activator like 2)
- LPP (LIM domain containing preferred translocation partner in lipoma)
- GNB1 (G protein subunit beta 1)
- AFF4 (ALF transcription elongation factor 4)
- RALY (RALY heterogeneous nuclear ribonucleoprotein)
- PHACTR4 (phosphatase and actin regulator 4)
- ANKS1B (ankyrin repeat and sterile alpha motif domain containing 1B)
